Gene set: SYK knockdown human GSE54065 sample 1959
Species: Homo sapiens
Database: Enrichr library Gene Perturbations from GEO
Study: GSE54065
Set type: genes differentially expressed after knockdown, knockout, mutation or overexpression of the named gene
Resource: http://www.ncbi.nlm.nih.gov/geo/

Up-regulated or higher (297):
EEF1A1, RPL19, ATP6AP1, CSTA, CES1, TXNL1, MPC1, IL10RB, CTSZ, TMA7, EIF3D, SNX3, COX7B, MT1E, SNRPB2, CTSS, UBE2D3, EIF3L, ETHE1, CCL2, UQCRB, YPEL5, FTH1P5, UFC1, ATP6V1H,
PSMG2, UBA52, NSA2, DPYSL2, CD48, SYNE3, NARS1, FCER1G, DYNC1I2, GLB1, HEXB, CLIC1, CREG1, RPS4XP7, S100A6, OLA1, NQO1, MTCH1, CMPK1, EIF2S3, HSD17B10, POMP, LGALS1, CTSB, IFI16,
RPS25, TYROBP, CLEC5A, CMTM6, ATP5PB, LAMTOR5, CLEC2B, MFSD1, PRNP, PSMB4, CSTB, METTL9, TMBIM6, RPL29, NDUFC1, TKT, CD63, BLVRB, CCNB1IP1, CTSA, ATP6V0D1, SULT1A1, IGBP1, PRKCB, SASH3,
PITPNC1, PGD, SH3BGRL, MAN2B1, IMPDH2, RPS24, ANXA1, ATP5F1B, TFRC, RPS2P53, COXFA4, SMC1B, RPL27, MORF4L1, ATP6V1F, HIGD1A, ATP6V0E1, CCND3, ACSL1, EEF2, RPS27, EEF1DP1, CREB3L2, VAPA, VAT1,
EVI2A, PLEK, NDUFA1, M6PR, IFI6, GLRX, NDUFB5, RPL13AP6, UGP2, NDUFB2, SORL1, RPL35, RPL36A, LOC653888, RTN4, EID1, UBC, RPS20, COMMD8, ITM2B, S100A11P1, SARS1, DYNLRB1, LDHA, RHOA,
MAPRE1, CD164, BTF3, S100P, CTNNB1, ATP5PO, NAGK, RPL15, PGK1, NPTN, RPS9, VAMP7, RAB9A, ATP6V1A, PPP1CC, PIR, ANXA2P2, OXA1L, TMEM230, RASSF2, CD53, RPL24, PABPC3, GPNMB, ADA2,
RPS27L, HSD17B4, RCBTB2, SNHG32, CAP1, RPS13, EIF3M, LYN, RPL36AL, RPL11, SLC25A3, CTSD, TM9SF2, RNASE2, FUCA1, EIF4A1, HIF1A, MOAP1, GPX1, NDUFB4, ACTR3, ASAH1, SCPEP1, TPT1, SPCS1,
TXNIP, IFI30, ATP6V1E1, ATP5MC2, HCK, MNDA, ARPC5, CCNG1, ACYP2, PSAP, ANXA6, RAB1A, DENND10, DBI, FCGR1BP, ATP5F1E, LY86, QARS, SCP2, MORF4, LIMS1, VDAC2, UQCR10, LGALS3, PRDX1,
TUBA1A, LAPTM4A, SLC25A6, ANXA2, IDH1, ARF1, PFDN5, TIMP1, EIF1B, ACTR10, CTSH, RPSA2, GSTO1, NCOA4, SEC11A, RPL5, S100A11, VIM, ARHGEF6, RAB13, CAPG, CCNI, ARPC3, SMS, EVI2B,
FTH1, RPL29P5, BCL2A1, LYZ, FTL, ITGB2, INSIG1, DYNLT1, NDUFA3, S100A4, MT2A, PMPCB, MYL12B, NAP1L1, NCF2, CLTA, LPXN, EIF3H, SARAF, PAPSS1, NPC2, GRN, GUSB, SPG21, EEF1G,
HEXA, HLA-C, RRAGD, HSP90AB1, RPLP1, LOC728672, RAB27A, ALOX5AP, WASH3P, COX6B1, ATP5ME, RPLP0P6, STOM, RAB5IF, GDI2, ATP6AP2, NOP53, MGST3, GABARAPL2, BASP1, COPB1, VAMP3, S100A10, TAX1BP1, COX7A2L,
PABPC1, ALDOA, SUMO2, HCLS1, LIPA, YWHAZ, HSPA8, ALDH9A1, EEF1B2, EIF4B, PYCARD, SERPINB2, EIF4A2, RPL37, DNASE2, CNIH1, SH3BGRL3, ATP5MG, GNG10, GABARAP, LILRA2, BTBD1

Down-regulated or lower (303):
REXO2, SNRPE, ATP5F1A, NXF3, SEC13, SUPT16H, TYMS, APEX1, EIF4EBP1, SRM, TUBA1B, TIPRL, NOLC1, RPS23, IARS1, SET, RPN1, DKC1, SATB1, HNRNPA0, H3-3A, IFITM3, POLE3, LBR, RPL12,
SERPINE2, NDUFB11, NOL11, APMAP, PSMD14, RNASE3, CKS2, UBB, TRMT61B, H3P6, MCM7, GLUD1, MCM3, SACM1L, DTL, USP14, LAT2, MTDH, U2AF1, PDIA6, PEF1, LAPTM5, RPL23A, NIT2, HMGN2,
NUCLEOLIN, LAMP5, ATP5PF, NPM1, B4GALT5, RPS3AP5, DARS1, YARS1, PLAC8, OAT, PTTG1, ITGA6, ZFP36L2, CTNNAL1, HNRNPR, HSP90B1, IARS2, NDUFA13, CENPU, LSM7, SSRP1, KPNA3, CNOT7, ACTB, CKAP2,
SMC1A, CFAP298, CDK4, YWHAB, PEBP1, BOLA2, MCM6, ARHGEF10, NUSAP1, RPLP0, HADHB, RPS27A, SMC4, NDUFS5, SYK, MEIS3, CIB1, MRPL57, IDH2, RPA3, KPNA2, MBNL1, ANKRD27, STARD7, TOMM7,
PTMAP8, GINS1, MYC, CUTC, SERBP1, TAGLN2, FBL, PUS7, ELANE, EIF4A3, CEBPA, F8A1, NHP2, GGCT, GTF3A, TMEM97, TMEM147, RACGAP1, RPA2, DLD, USP1, PNRC2, RRM2, MAD1L1, TFDP1,
CALM2, EAF2, FDPS, HPRT1, RPS18, RPL30, LDHB, ADSL, VRK1, ANP32E, NDUFC2, HNRNPA2B1, ZNF706, GFI1, PCNA, CACYBP, RNASEH2A, ZWINT, PRICKLE4, BMI1, TMEM106C, GNL3, LOC728900, FDFT1, DHCR24,
SCCPDH, SMC3, ERGIC2, PHB2, SETP4, DUT, IMPA2, PSMA6, SNRPF, VAMP8, PRDX6, MTHFD1, RPL9, GPI, TMED3, PHF10, PCLAF, CCL5, ZC3H4, HNRNPA1P50, ANP32A, MS4A3, SLBP, RPS2, TPR,
TOMM20, ENOPH1, GOLGA8EP, RPS19, DEK, PPIH, ADGRA2, GNB1, RPL4, LOC730107, GLO1, FANCI, YWHAQ, IRF8, RPL39, ACTG1, MLEC, TUBA1C, PTMA, MXI1, HINT1, H4C3, ZC3H15, CDKN3, SPCS2,
BUB1B, RNASET2, LOC643576, PFN1, LSM6, NME1, PDHA1, PARK7, HSP90AA1, PTDSS1, HNRNPAB, PCCB, TUBB, NAA15, IER2, ANAPC1, RPN2, SRP72, LYL1, TNFAIP8, HSPA9, SOD1, TRMT5, CKS1B, HEBP2,
CST7, STK26, PRPS1, ARPC2, SLC7A5, C1QBP, CCT5, H2AZ2, SAE1, LSM3, HMGB2, HDGF, GSTP1, CSNK2A3, PTGES3, IFRD2, TIMM8B, THOC2, ATIC, SRGN, RAD21, TUFM, RBBP7, SHLD2, PITPNB,
DCTPP1, NUCB2, MIF, RPA1, IFITM2, RUVBL2, P4HB, PPIA, ODC1, SRSF2, HMGB1, RPL3, TOP2A, MCM2, MRPL18, HSPD1, TECR, AZU1, H2AZ1, ERH, TPX2, NIPSNAP1, RBBP4, DYNLT3, PRTN3,
PRC1, SSR4, LOC643287, KARS1, BEX1, ALDH18A1, ARL8B, RPL13, PRMT1, SMARCC1, HAT1, NUCKS1, GNG5, AGPAT5, DNAAF5, TMSB4X, NDUFV1, TUBB4B, TASL, MRPL3, DDX39A, PRPF40A, GLRX5, UQCRFS1, SNRPD2,
LYPLA1, HLTF, CTSG
